Silenced gene: TPRX2
Species: Homo sapiens
Database: CM4AI KOLF21J CRISPRi Gene Perturbation Atlas, Harmonizome

Up-regulated genes (253):
ABCA4, ABCC12, ABRA, ADAMTS18, ADAMTSL5, ADGRG3, AKR1B15, ANKRD53, ANKRD62, APOBEC1, ARR3, ASCL2, ASPG, AVPR1B, BMP8A, BRDT, BTC, BTG4, BTNL2, C10orf53, C11orf91, C17orf100, C1QTNF9B, C2CD4A, C6orf163,
C8A, CA11, CA13, CALHM3, CALML6, CASQ1, CASQ2, CATIP, CBX8, CCDC154, CCDC187, CD164L2, CD180, CD27, CD300E, CD70, CES3, CFAP65, CHRDL2, CIDEA, CIMIP2B, CIMIP6, CLDN34, CLDN9, CLEC14A,
CLEC9A, CLUL1, COX4I2, COX7A2, COXFA4L2, CPHXL, CPPED1, CRACDL, CYP2A6, DCN, DGKI, DIPK2B, DMRTB1, DNAH12, DNMT3A, DOK7, DYNLT2, EFHB, EPPIN, EQTN, ERVW-1, F12, FAM180B, FAM43B, FAM90A1,
FAM9B, FBXO46, FGF18, FIBIN, FIMP1, FLACC1, FLRT3, FOXN4, FPR2, GAD1, GAGE10, GALK1, GALNT8, GANAB, GARIN1A, GCSAM, GFPT2, GFRA3, GJA10, GJB5, GJC2, GNA15, GNAI2, GOLGA8T, GPAT2,
GPR34, GPR83, GREP1, GSG1, H3C8, HCST, HDAC3, HLF, HRH1, HUWE1, IDO1, IGF2, IL7R, INHBB, INSYN2A, ISLR, ITGAM, KHDC1L, KLHL34, KLK15, KLK3, KNL1, KRT15, LGALS4, LIPN,
LMNTD1, LMOD3, LOC102724877, LRG1, LRRC52, LRRC55, LRRK2, LY6G5C, LYVE1, MAEL, MAGEA3, MAGEB17, MEP1A, MIA, MIP, MMAB, MOBP, MRPL57, MS4A13, MUSK, MYL5, NAT1, NAT16, NCBP2AS2, NDST4,
NEIL3, NLRC3, NOX1, NPDC1, NPNT, NPPA, NRN1, NRSN1, NRXN1, NT5C1B, NUCKS1, NUTM2F, NXNL1, NYX, OAZ3, OCSTAMP, OIT3, OLFML1, OR10A2, OR10G9, OR14K1, OR2A1, OR2AG1, OTUD6A, PADI3,
PCCB, PCDHA1, PCDHGA4, PCDHGC4, PDZD7, PIEZO1, PLA2G4D, PLB1, PLN, PLVAP, POLD2, PRAM1, PRKCI, PROX2, RAMP3, RBM24, RHOJ, RNF222, RNF5, RPL26, RPL36A, RPTOR, RS1, RSPH4A, S100A13,
SEL1L2, SELENOV, SIVA1, SLC16A8, SLC22A16, SLC31A2, SLC38A2, SLC38A3, SLC46A3, SLC9C2, SMPD3, SP6, SPINK6, SPTBN5, SPX, SSU72, STMN3, STX11, SULT1A3, SYNPO, TAS2R10, TASL, TBC1D26, TBX5, TCEA3,
TEKT2, TFAP2E, TGM1, TGM3, TLCD3A, TMCO2, TMEM31, TPTE, TRABD2B, TREH, TRPV3, TSNAXIP1, TSSK6, TTLL2, TUBB8, UHMK1, UNC13C, UTS2, UTS2B, VCX, VSIG10L2, WDR64, XNDC1N, YPEL4, ZMYND15,
ZNF136, ZNF446, ZNF800
